# Down-regulated Proteins In Cerebrospinal Fluid Of 5 Wk R6/2 Mice PXD004973

Organism: Mus musculus
Source: Enrichr library HDSigDB Mouse 2021
Set type: gene signatures collected for Huntington's disease research
Resource: https://www.hdinhd.org/

Genes (46):
Adh5, Eif1b, Thop1, Pfdn2, Aldh1l1, Eif4a2, Acp1, Hars2, Pitpnb, Sv2a, Myoc, Mpi, Pls3, Vps35, Pls1, Capn2, Mdh2, Ndufs8, Aldh1l2, Nipsnap1, Rhog, Pkm, Polr2a, Rbbp9, Ugp2,
Camk2b, Hcrt, Ppp5c, Acot1, Pitpna, Phgdh, Eci1, Hsp90aa1, Blvra, Snta1, Uqcrb, Acot4, Sptan1, Eif1, Ggact, Acly, Uqcrq, Tst, Snd1, Acot6, Eif4b
